Organism: Homo sapiens
Source: LncRNA2Target, expression changes after lncRNA knockdown or overexpression

Genes that go up (37):
ATP1B4, CAND1, CD226, DTYMK, DYNC2I2, ENOX1, FCGR3A, FCRLA, FGF16, FOXC2, GATM, GNG2, HERC3, IRS4, ITGB3, KLHL11, KRT38, LIPI, LRRC74A, MATN3, MRPL2, NT5DC2, NTRK3, OR1G1, OR2W5,
OR5AU1, OVCH1, PECAM1, REG4, RIMBP2, SERPINA9, SFRP5, SLC5A8, SNF8, STATH, TMPRSS11F, ZBED10P

Genes that go down (102):
ADAMTS15, ADCY2, ARMC3, CASP10, CCL18, CCL7, CEACAM4, COL5A3, DTX3L, DYNLRB2, EIF2AK2, EXO5, FAM124B, FAP, FCRL4, FGF6, FSHB, GADL1, GFRAL, GIMAP7, GYS2, HERC5, HEY2, HLA-DRB4, HSH2D,
HTR3E, IFI27, IFI44, IFI44L, IFI6, IFIH1, IFIT1, IFIT3, IFITM1, IFITM3, IRF9, IRX2, ISG15, KCNA5, KIR2DS3, KRT1, LGALS3BP, LGALS9C, LIN28B, LOC100533997, MAF, MEGF10, MS4A13, MX1, MYO3B,
MYO7B, MYOZ2, NHSL2, OAS1, OAS3, OASL, OR10V1, OR4D9, PALM2AKAP2, PARP9, PATL2, PCDHB5, PDGFRB, PLAAT4, PLXDC1, PLXNB3, POSTN, PRAMEF8, RIGI, RNF133, S100B, SAMD9, SAMD9L, SEC14L6, SELPLG,
SLC16A8, SLC24A3, SLC2A10, SLC34A2, SLC7A4, SMIM43, SPATA16, SPATA19, SPRR2A, STAP1, STAT1, TAFA2, TBC1D21, TCF4, TDRD1, TEX12, TFEC, TMEM176A, TRAM1L1, TRIM34, UBQLNL, UGT2B11, USHBP1, USP18, VGLL2,
ZNF461, ZNF571

Experiment: SNHG1 experiment 282
